Set: LJP006 A375 24H-ZSTK-474-0.12
Species: Homo sapiens
Database: Enrichr library LINCS L1000 Chem Pert
Set type: genes differentially expressed after treatment with a drug or compound
Resource: https://clue.io/

Up-regulated or higher (56):
ADH1B AKAP12 ASAP2 BEX3 C3 CA12 CAMK2N1 CAST CCND2 CD24 CD74 CDKN1B CELF2 CTSG CXCL12 CXCL14 EGR1 ETV1 F2RL1 FBLN1 FHL1 GRN GSN H2BC5 HLA-B
HLA-C HLA-DPA1 HLA-DPB1 HLA-DRA HLA-F HMGA1 IFI16 IFI27 IRS2 ITGA6 MAFF MAPKAPK2 MFAP5 MTCL1 NETO2 NPDC1 PTPRO RHOV RPL36 SEMA3C SERPINF1 SFRP1 SRPX TCFL5 TCN1
TFF1 TGFBR2 THBS1 TP53 TPP1 TXNIP

Down-regulated or lower (42):
ACAT2, ADI1, AKR1B10, AKR1C1, ALDOC, APOE, CALB1, CDC6, CEACAM6, CHN1, CLU, COL5A2, CSTA, DBI, DDIT4, DHCR24, EPHX1, FGFR2, FKBP14, GCLM, GNA15, IL1R1, MAL, MARCO, MUC4,
NQO1, NR2F6, NTS, PDXK, PIK3C2B, PTGDS, RAB11FIP1, RAPGEF5, SCD, SERPINE1, SPP1, TDO2, TFRC, TNS3, TREM1, USP6NL, VTCN1
